Organism: Homo sapiens
Source: ChEA3 benchmark signatures
Content: genes that go down after a single transcription factor is knocked out, knocked down or overexpressed (GEO study)

Genes (277):
AAK1, ABCG2, ABHD3, ACSL1, ACTR3C, ADNP2, ADORA2B, AFAP1-AS1, AK5, ALDH1B1, ANKRD7, ANO5, ANOS1, AP1S3, ARHGEF26, ARSB, ASS1, ATAD5, ATF7IP2, ATP11A, ATP1A3, AURKB, BMP2K, BMP4, BMPER,
BRI3BP, C5, CABLES1, CAD, CCL2, CCND2, CD22, CDC20, CDC25A, CDC6, CDCA3, CDCA7, CDCA8, CDH4, CDK8, CHAF1B, CHAMP1, CLCN4, CLDN1, CMBL, CNTLN, COA7, COBLL1, COL8A1, CPSF7,
CYP1A1, CYP1B1, DBF4B, DCLRE1C, DEPDC7, DHRS11, DIS3L, DONSON, DRAM1, DSCC1, DTD2, DTX3L, E2F8, EIF3J, EIF5A2, ELOVL4, ENPP2, ESCO2, F2RL2, FAM169A, FAM86B1, FAM86C1P, FANCA, FAR2, FBP1,
FIGN, FLVCR1, FOXM1, FOXRED2, FST, FZD3, FZD7, GALNT14, GBA1LP, GCH1, GCLM, GINS2, GMPR, GPRC5A, GRAMD1B, GRK3, HAUS2, HCFC1, HIPK2, HPS3, HSPB8, ID3, IFI30, IKZF5, IL24,
IL7R, ILDR2, ILF3-DT, JPH1, KCNAB2, KCNIP3, KCNJ8, KCNQ3, KIF18B, KLRA1P, KMT2D, KTI12, LEF1, LGR5, LHFPL6, LIAS, LINC00665, LINC00852, LPCAT3, LSR, LY6E, LY75-CD302, LYN, LYRM7, MAL2,
MARCHF3, MARK1, MARS2, MBTPS2, MCCC2, MCM8, MCTP2, ME1, MIR181B1, MIR221, MIR222, MIR29A, MIR301A, MIRLET7G, MMP1, MMP16, MMP3, MOCS3, MRPL46, MSX2, MTMR7, MYCT1, MYH10, NAA40, NAF1,
NCK2, NEXN, NFIC, NKIRAS2, NOL9, NPIPB9, NQO1, NRK, NRM, NUDT7, OCLN, OTULINL, OVCH2, P2RX5, P3H2, PAPSS2, PARM1, PDE12, PGAP2, PHACTR1, PHACTR4, PIGW, PINX1, PLAC8, PLCB4,
PLK2, POM121C, PPARA, PPID, PPIF, PPP1R13B, PRICKLE1, PROSER1, PSAT1, PSMD5, PTCH1, PXK, RAB39B, RAD51, RAD51C, RAPH1, RASSF5, RAVER2, RBM7, RCHY1, RFPL4A, RHOBTB3, RMI1, ROR1, RPRD2,
RPTOR, RUMY1, RUMY4, RWDD2B, SCML2, SEC61A2, SECTM1, SERINC2, SERPINB2, SERTAD4, SGO1, SHISA2, SIMC1, SKA1, SKP2, SLAMF7, SLC10A5, SLC16A10, SLC22A4, SLC23A2, SLC31A1, SLC7A11, SLC7A2, SLC7A5, SLCO4A1,
SMG9, SMIM12, SMPD4, SNAP29, SNORD116-19, SNORD1A, SNORD20, SNORD22, SNORD42B, SNORD52, SNORD78, SNTB1, SP140, SRCAP, SSX1, STARD7-AS1, STRBP, TBL1X, TC2N, TFAP2A, TFAP2A-AS1, TFAP2C, TFRC, TGFB2, TGFBRAP1,
TICRR, TIMM22, TIPIN, TLCD4, TMEM156, TNRC6C, TRIM16L, TRIM59, TRIP13, TROAP, TSPAN2, TSPAN33, UBLCP1, UCA1, USP4, VIPR1, XRCC2, XYLB, ZCCHC14, ZNF114, ZNF124, ZNF275, ZNF429, ZNF597, ZNF695,
ZNF699, ZNF711

Experiment: TET1 OE HUMAN GSE43741 CREEDSID GENE 2855 DOWN
